# CPC013 SKB 24H-stock1s-03920-10.0

Organism: Homo sapiens
Source: Enrichr library LINCS L1000 Chem Pert
Set type: genes differentially expressed after treatment with a drug or compound
Resource: https://clue.io/

Up-regulated or higher (23):
- DSG2 (desmoglein 2)
- SMAD3 (SMAD family member 3)
- VAT1 (vesicle amine transport 1)
- ADAMTS8 (ADAM metallopeptidase with thrombospondin type 1 motif 8)
- ATP5PO (ATP synthase peripheral stalk subunit OSCP)
- TNFRSF25 (TNF receptor superfamily member 25)
- EIF4B (eukaryotic translation initiation factor 4B)
- ANPEP (alanyl aminopeptidase, membrane)
- GAPDH (glyceraldehyde-3-phosphate dehydrogenase)
- CORIN (corin, serine peptidase)
- NTRK2 (neurotrophic receptor tyrosine kinase 2)
- EFCAB14 (EF-hand calcium binding domain 14)
- BAX (BCL2 associated X, apoptosis regulator)
- CBLL1 (Cbl proto-oncogene like 1)
- DDX17 (DEAD-box helicase 17)
- RPP38 (ribonuclease P/MRP subunit p38)
- DSC2 (desmocollin 2)
- CLPP (caseinolytic mitochondrial matrix peptidase proteolytic subunit)
- NPC1 (NPC intracellular cholesterol transporter 1)
- ALMS1 (ALMS1 centrosome and basal body associated protein)
- CD47 (CD47 molecule)
- ADAM20 (ADAM metallopeptidase domain 20)
- HSPH1 (heat shock protein family H (Hsp110) member 1)

Down-regulated or lower (62):
EIF2B3, ZNHIT1, LRRC15, RAE1, DEFB1, PON1, SPINK2, AKT1, BAD, CD4, PEA15, ADAM12, JPT2, ZSCAN12, AKR1C3, CDC16, LAMB4, HDAC6, CTSE, IFNA14, CA4, ITGB4, ZNRF4, PIGB, ZPBP,
AGRN, ZNF84, AKIRIN2-AS1, ZNF839, TCERG1, IL6ST, CCND1, CCND2, LONRF3, HEMK1, COIL, ZNF93, CDC27, TRPM3, KCND3, PPP4C, AGL, ZRSR2, ITPKC, POLR1HASP, GRN, KIF5B, BCAT2, AMDHD2, ZMIZ1,
CD163, FERMT2, PPP2R5D, ITIH3, ZYX, C2, ZP2, CPNE6, ESRRA, LHCGR, CHRNA4, POP4
